Organism: Homo sapiens
Source: KEA3, L1000FWD kinase drug targets library
Content: genes that change under drugs that target the kinase (L1000)

Genes (456):
IGFBP7, CCNB1IP1, SOX11, NFIB, SCN3A, TYROBP, NCAM1, TUSC3, ZNF185, EXPH5, RFC4, CEACAM6, NES, TFRC, RAB11FIP3, FERMT1, KDM1A, CHEK1, RPL27A, SYCP2, TSC22D2, ATP8A1, DLK1, EPHX2, PRKCI,
ZDHHC6, TXNDC9, ACTC1, S100A8, GATM, TARBP1, KLF10, CRIP2, ACACB, CSE1L, SPINK1, TGFB1, ZBTB35, FAM162A, PMP22, MS4A6A, TUBA1A, SECTM1, P2RX5, CEP55, EREG, CDS2, RHOBTB3, HSPA12A, CD1C,
FXYD3, TMEM47, SLAMF7, STOM, CEP57, PGAP6, DDC, VEGFA, GSTO1, JADE2, HHEX, CADPS2, RAD51C, NINJ1, VLDLR, RPL38, NOLC1, GNLY, MSRB1, FHOD3, IRF6, MAGEA1, ABLIM3, GAL, ALDH1A3,
GULP1, CCL20, LSM14A, SLC38A1, STC1, LHFPL2, RANGRF, MPHOSPH8, WARS1, CXCL8, S100A9, SAE1, IGF1, ARG2, ABCC4, ECM1, H2BC8, PBLD, HOXB6, CLEC7A, SCGB1D2, S100A12, CALML4, SRPX, PGF,
JUN, PSMD11, GALNT10, CUTA, TGFBR3, PTP4A3, HLTF, SMS, MAB21L1, DDX42, CCN1, CHST2, OAT, SFRP1, KLF4, JAG1, EPHX1, KCTD12, FLRT2, GLIPR1, TNFSF10, SLC16A3, MS4A1, MTSS1, SRGN,
RAB2A, ATRX, TSPAN13, DNAJC6, MMP12, EFHD1, HSPA6, H3-3B, AHCY, MCAM, SIDT2, SCGB1A1, TNFAIP8, SPAG4, RIMS3, RCBTB2, TMSB15A, CHD7, NEFL, RAD23B, SNRNP25, PIK3C2B, TCN1, EIF1AX, SOD2,
PIP5K1B, KDM5B, SLC6A14, GSR, OLFM4, PKIA, RNH1, TSEN34, MAP4K4, MUC2, FOLR1, TEX2, SLC35F2, CDH1, TPD52, NBL1, JUP, MZT2A, ABAT, PDZK1, H2BC5, PRDX6, G6PD, NPTX2, NBEA,
RPN2, AKR1C1, PACSIN3, MAGEA12, PRKDC, SULF1, CITED2, FABP1, RPS11, CP, MAFB, TMT1A, ACAN, PSAP, G0S2, AKR1C2, NEBL, VCP, CXCL14, STC2, FRZB, ZNF468, SCUBE2, TXNIP, P4HTM,
GALNT14, TRPS1, KYNU, TNIK, MAF, ZNF263, BIK, ELMO1, NSDHL, ESRRG, RNF24, ATP1B1, TDG, BTG1, PRKAR1A, FMO2, AAMP, MICALL1, LAPTM4B, LGALS3, CFI, PSTPIP2, GABBR2, FN1, CTSD,
CFLAR, IGHM, SCGB2A1, ADAMTS1, TENM4, GALNT1, SLC39A14, MAOB, PDE4B, UBE2J1, EIF1AY, ST8SIA1, JUNB, TSPO, CENPE, PGGHG, AXIN1, EFEMP1, MZT2B, DNAJB6, DUSP5, COL10A1, ITGAE, NUDT4, GUK1,
HLA-DQB1, BZW2, PTGER4, PON2, MYOF, ASNS, SPSB3, CNTNAP2, BAX, NME3, FBXO28, AMIGO2, MFNG, UBE2I, ZEB1, THBS4, AQP1, LPAR1, MAST4, MID1, MPRIP, NLGN4X, PALMD, QPCT, STUB1,
GNA11, ACTB, FOXG1, ALOX15B, PI3, CTSB, ZSCAN31, IGFBP5, KRT6A, GZMB, LRRC15, B4GALT1, ZSCAN18, CEACAM1, MEF2C, HLA-DQA1, KLHL9, SORD, NTRK2, LBH, CYFIP2, OXR1, CD24, SLC7A8, CTSH,
CD9, CDC42SE1, HMGB1, NOTCH2, INPP4B, KDM5D, CNN3, COPA, DECR2, MMP9, ATG3, EXOSC4, LY86, LPAR6, CARHSP1, CRABP1, ADA, SLC2A5, ADH1B, EHF, MAN1C1, NAV2, DRAM1, DFFB, CRELD2,
ABLIM1, COL6A3, RPLP2, APOLD1, GRB7, SLPI, NID2, INHBA, FBXO21, DAXX, NPY1R, SPRY1, CHRDL1, HSD17B6, PCSK1N, TSPYL5, OSBPL3, MBOAT7, GSTA4, GUSBP3, NEDD4L, SLC2A4RG, MRPS31, FHL1, MYL12A,
C6, ANK2, PTGES, IL1RN, MPG, MTMR11, SLC1A3, HSPA1A, FPGS, NBPF10, CSGALNACT1, ADCY2, PRR7, TJP2, RELB, KRT15, CLIC3, TMEM100, H1-2, MRPL28, SLC26A3, SEL1L3, NR0B1, WNT5A, DOCK10,
ABCA8, SCD, RUNX1, DMAC2L, ZNF22, KRCC1, CANT1, KRT17, TBX2, KRT23, NTAN1, DUSP10, KRT14, SLC4A4, HRAS, MATN2, MAB21L2, OPN3, S100A2, NCF2, SLC37A4, CLDN3, NRIP1, UBE2H, RAB8A,
PLIN1, TSC2, RBPMS, HERPUD1, SUPT4H1, AKAP12, KLRB1, ST6GAL1, ME2, LYZ, DDX3Y, SLC25A46, GBE1, BCL6, DSC2, CPVL, BCCIP, DPYSL3, GALNT3, CDK6, CIAPIN1, GRIK2, DHRS2, GAS1, INHBB,
PLBD1, AQP3, CETN2, TOR1A, ABCC5, STK26, RTN2, NDRG3, CUTC, CST3, RPS4Y1, CXCL11, CXCR4, LBR, RPS5, DEFA5, ADIPOQ, IL7R, FABP5, MEOX1, NME4, AP1S1, PROM1, BANK1, ATP6V1D,
UBAP2, CHST15, PMEPA1, FAM117A, NPTN, COXFA4L2

Set: KDR.KIT LJP002 MCF10A 24H:BRD-K25340465-001-03-8:0.4
